Organism: Homo sapiens
Source: Harmonizome dataset LINCS L1000 CMAP Chemical Perturbation Consensus Signatures
Set type: small molecule perturbation
Association: gene-small molecule associations by differential expression of gene following small molecule perturbation
Measurement: gene expression by L1000 assay

Increased expression (65):
PRKCH, STK10, MED18, PCTP, ZKSCAN7, C1QTNF3, ZFPM2, SLC25A14, FAF2, TLR2, ZSCAN9, STAC, CD8A, HSD17B10, LINC00623, CDCP1, RNF125, UQCR11, PLEKHJ1, ZNF623, CDK3, CYP4B1, KLHL1, FST, ABCA8,
PIGL, ADAM12, SLC22A4, AAR2, CLINT1, APOL5, MIA3, CD63, RNF185, EVI5, AKAP12, E2F2, MINDY3, PHB1, CDC42, MMP16, GPATCH8, ADAM10, BZW2, ATMIN, LRRC59, MYO16, OSBPL10, RPL30, ARAP3,
MAGEC2, PRPH2, MAPKAPK3, MLYCD, CXCR6, MFSD1, ENOX1, THAP10, RPS7, ZBTB48, ADO, IRAK4, PTGER1, STMN4, DRD2

Decreased expression (54):
- TARBP1 (tRNA guanosine 2 -O-methyltransferase TARBP1)
- NAE1 (NEDD8 activating enzyme E1 subunit 1)
- PDS5A (PDS5 cohesin associated factor A)
- ANXA4 (annexin A4)
- NELFA (negative elongation factor complex member A)
- COPS7B (COP9 signalosome subunit 7B)
- MAPK13 (mitogen-activated protein kinase 13)
- MSX2 (msh homeobox 2)
- RABGAP1 (RAB GTPase activating protein 1)
- OSBPL1A (oxysterol binding protein like 1A)
- DDX50 (DExD-box helicase 50)
- NUDT3 (nudix hydrolase 3)
- CFDP1 (chromatin remodeling protein CFDP1)
- ANP32E (acidic nuclear phosphoprotein 32 family member E)
- MRGBP (MRG domain binding protein)
- PIK3C2B (phosphatidylinositol-4-phosphate 3-kinase catalytic subunit type 2 beta)
- ESD (esterase D)
- CPT1A (carnitine palmitoyltransferase 1A)
- SPTLC1 (serine palmitoyltransferase long chain base subunit 1)
- THOC1 (THO complex subunit 1)
- GPR143 (G protein-coupled receptor 143)
- GLUD1 (glutamate dehydrogenase 1)
- DIDO1 (death inducer-obliterator 1)
- AFTPH (aftiphilin)
- DNAJC2 (DnaJ heat shock protein family (Hsp40) member C2)
- ANGPT1 (angiopoietin 1)
- CUTC (cutC copper transporter)
- RYR1 (ryanodine receptor 1)
- QRSL1 (glutaminyl-tRNA amidotransferase subunit QRSL1)
- SUPV3L1 (Suv3 like RNA helicase)
- CD84 (CD84 molecule)
- RRM1 (ribonucleotide reductase catalytic subunit M1)
- ZNF667 (zinc finger protein 667)
- IMPDH2 (inosine monophosphate dehydrogenase 2)
- UQCRB (ubiquinol-cytochrome c reductase binding protein)
- CD22 (CD22 molecule)
- SOX9 (SRY-box transcription factor 9)
- MBNL1 (muscleblind like splicing regulator 1)
- ADCY2 (adenylate cyclase 2)
- SINHCAF (SIN3-HDAC complex associated factor)
- IMPA2 (inositol monophosphatase 2)
- LRPPRC (leucine rich pentatricopeptide repeat containing)
- ENOSF1 (enolase superfamily member 1)
- TPD52 (tumor protein D52)
- SNRNP27 (small nuclear ribonucleoprotein U4/U6.U5 subunit 27)
- DHX57 (DExH-box helicase 57)
- TCF20 (transcription factor 20)
- OSBPL9 (oxysterol binding protein like 9)
- CA11 (carbonic anhydrase 11 (inactive))
- PLCL1 (phospholipase C like 1 (inactive))
- PRKCI (protein kinase C iota)
- RPA1 (replication protein A1)
- HOXC10 (homeobox C10)
- FOS (Fos proto-oncogene, AP-1 transcription factor subunit)

Set: BRD-K02689622
